Organism: Homo sapiens
Source: Harmonizome dataset CMAP Signatures of Differentially Expressed Genes for Small Molecules
Set type: small molecule perturbation
Association: gene-small molecule associations by differential expression of gene following small molecule perturbation
Measurement: gene expression by microarray

Increased expression (98):
ACTG2, AIM2, ANGPTL4, ARHGAP35, ARTN, ARVCF, ASAP3, BDKRB2, BGN, C1QL1, CACNB1, CAMSAP1, CCDC181, CD47, CEACAM1, CERS4, CHI3L2, COBL, COL5A1, CYTH3, DDX6, DYRK1A, EFNA3, EHD2, EXOC7,
FABP4, FBXO41, FGFR1, FLT1, FUBP1, G3BP1, GALNT14, GNAQ, GP6, GPR21, GRIA1, GRIK1, GSTT4, H3C11, HAP1, HIPK3, HRG, HSF1, HTR4, IDS, IFT122, KAZALD1, KCNAB1, KCTD14, KIF25,
KITLG, KMO, LOC57399, LRRFIP1, MAB21L1, MLLT10, MS4A1, NRCAM, NRTN, NTNG1, PAPPA2, PLCH2, PLIN2, PLXNB2, POMT2, PPARD, PRDM1, PRKCA, PRKN, PSG4, PTCRA, PTGDS, PTPRB, RASAL2, RBM34,
RBMS2, RGS5, RPA4, RPL35A, SAGE1, SGK2, SLC44A1, SLC48A1, SSTR5, STRA6, TFEB, TGM4, THOC5, TNFRSF25, TRD, TRIM29, UAP1L1, URB1, UTP14A, VAPB, VGF, ZNF280A, ZNF573

Decreased expression (97):
ABCB8, ALPK1, ALS2CL, AMPD2, ANKZF1, ANXA2P3, ATP8B2, BDNF, CDON, CIDEB, CLBA1, CLCN5, CLUHP3, COLGALT2, CST1, CYP20A1, DBF4B, DNAH17, ERCC4, ERN2, FAM184A, FLT4, GALK1, GEMIN8, GIPC1,
GRAMD1C, H2AC15, H2AC17, H3C3, HCFC2, HSPA1L, IDI2-AS1, IKZF5, IL4R, INO80D, KBTBD4, KIF1B, LPAR4, MAP3K20, MATCAP2, MFSD12, MGP, MILR1, MT1H, MYOZ3, NACA2, NDRG4, NKX3-2, NSUN6, OPA3,
ORAI3, OSR2, PARP3, PDE8B, PICK1, PIM2, PLA2G4A, PLD2, PLEKHG6, PLEKHM2, PRF1, PRRG2, PSMB9, RIPK1, RNF39, SFMBT1, SLC35H1, SLC46A3, SLC9A1, SMPDL3B, SP140L, STARD13, STIM1, SYNPO, TCTN2,
TKFC, TMEM183A, TMSB15A, TNFSF9, TRDMT1, TRIM45, TRMT9B, TUBA4B, ULBP2, UNC119, WBP2, XYLT2, ZFHX3, ZFP69B, ZNF141, ZNF227, ZNF276, ZNF282, ZNF286A, ZNF358, ZNF37BP, ZNF446

Gene set: glimepiride-6628
